Mouse spinal cord 6 months vs 30 months GDS1280 aging:3
Mus musculus, Enrichr library Aging Perturbations from GEO

Study: GDS1280
Set type: genes differentially expressed between older and younger samples
Resource: http://www.ncbi.nlm.nih.gov/geo/

Up-regulated or higher (405):
Abhd17a Actr2 Ahnak Akr1a1 Alcam Aldh2 Aldh9a1 Ank2 Ankrd10 Ankrd13a Anp32a Anp32b Anp32e Anxa3 Anxa5 Aplp2 Apoe Aprt Arhgdia Arl2bp Atg3 Atp5mc2 Atp5mc3 Atp5pb Atp5pf
Atp6v1a Atxn7l3b B2m Bcas1 Becn1 Bhlhe41 Bpnt2 Brcc3 Brox Btg1 C1qa C1qb C3 C4a Cab39 Calb2 Calm3 Calr Camta2 Ccdc47 Cd164 Cd24a Cd53 Cd59a Cd63
Cd74 Cdc42 Cdc50a Cetn2 Cfh Chmp5 CKMT1B Clstn1 Cltc Clu Cmas Cmpk1 Cnn3 Copa Cox4i1 Cox7a2l Cpe Cpeb4 Cryab Csde1 Csf1r Csrp1 Cst3 Ctsa Ctsb
Ctsd Ctsh Ctss Cx3cl1 Cxcl14 Cyfip1 Dclk1 Ddx17 Ddx3x Ddx5 Dgcr2 Dlst Dnajb9 Dock1 Dpy19l1 Eef1a1 Eef1b2 Eef1g Efcab14 Efhd2 Eid1 Eif1 Eif2s3x Eif3m Eif4a2
Eif5 Emc2 Emc4 Eml2 Eno2 Epb41l3 Epdr1 Eps15 Etnk1 Evi2a Fabp7 Faim2 Fbxo3 Fcer1g Fcgr2b Fn1 Ftl1 Gaa Gabarap Gatm Glo1 Glrx3 Gmfb Gnai2 Gnao1
Gng5 Gns Gpm6a Gpm6b Gpnmb Gpx1 Gpx3 Grn Gsn Gsta1 Gstp1 H3f3b Habp4 Hbb Hectd1 Hexb Hmgb1 Hmgb1-ps7 Hmgn1 Hmgn2 Hmgn3 Hnrnpab Hnrnph1 Hnrnpu Hopx
Hprt1 Hsd17b12 Hsp90b1 Hspb1 Hspd1 Ifi27 Ifitm3 Ilk Isoc1 Itfg1 Itgb4 Itih3 Kcnc1 Kif5c Kifap3 Kras Lamp2 Lbh Ldhb Lgals3 LOC100360150 LOC100362049 LOC100363005 LOC100363838 LOC100910334
LOC100910973 LOC100912222 LOC287167 LOC498750 LOC679823 LOC679885 LOC689064 LOC689663 Lpar1 Lrp1 Lrrc58 Luc7l2 Luc7l3 Lypla1 Map1a Map4 Marcksl1 Matr3 Mgst1 Micu3 Mink1 Morf4l2 Mrfap1 mt-Nd3 MT2A
Mag Psap Mtss1 Myl12a Myl12b Naca Nap1l1 Nap1l5 Ncald Ncdn Nckap1 Ndufab1 Ndufb3 Nebl Nedd4 Nek7 Nnat Nono Npc2 Npm1 Nptn Nsg2 Nucleolin Oat P2ry12
Pabpc1 Pals1 Pbx3 Pcbp2 Pcgf5 Pcna Pcnp Pdcd10 Pdcd4 Pdhb Pdia3 Pdpn Pfdn2 Phlpp1 Pin1 Pink1 Pitpna Plekhb1 Pnp Pnrc2 Pole4 Polr2k Ppp1cb Ppp1cc Ppp2r5e
Ppp3ca Ppp3r1 Prkar1a Prpf40b Psmb4 Psmc2 Psme1 Ptges3 Ptpn11 Ptprn Pttg1ip Qdpr Qki Rab11b Rab14 Rab1b Rab6b Rad21 Ran Rapgef2 Rasgrp3 Rbm39 Rbm5 Rchy1 Rhob
RNASET2 Rnf146 Rpl10 Rpl12 Rpl14 Rpl19 Rpl21 Rpl22 Rpl22l1 Rpl26 Rpl27a Rpl30 Rpl31 Rpl34 Rpl36a Rpl36al Rpl37 Rpl38 Rpl5 Rpl6 Rpl7a Rplp1 Rps11 Rps12 Rps13 Rps14
Rps15a Rps17 Rps18 Rps19 Rps21 Rps23 Rps26 Rps27 Rps27a Rps28 Rps29 Rps3 Rps4x Rps5 Rps8 Rps9 Rsrc2 Rsrp1 RT1-BA RT1-BB RT1-DA RT1-DB1 S100a4 Sat1 Scd1
Scg5 Scoc Sdha Sec11c Sec62 Selenop Selenow Serinc3 Serping1 Sfr1 Skil Slc16a1 Slc6a1 Slc9a6 Snapin SNRPEL1 Snx3 Spag9 Spcs1 Sphkap Srebf1 Srp14 Srrm2 Steap2 Stmn1
Stt3b Stx12 Stx16 Stx7 Stxbp3 Sub1 Tacc1 Tapt1 Tax1bp1 Tbc1d9b Tbca Tcea1 Tceal9 Tecpr1 Timp2 Tmcc2 Tmem176a Tmem176b Tnpo1 Tpp1 Tppp Tpt1 Trak2 Trim2 Tspan8
Tspyl1 Tubb2a Tubb2b Tvp23b Txnip U2af2 Ube2f Ube2o Ubl3 Ubqln1 Uchl1 Uqcrc2 Vapa Vim Vps29 Vps41 Vsnl1 Wdr1 Wdr55 Wsb1 Xpo6 Yme1l1 Ywhag Ywhah Zc3h15
Zdhhc20 Zfand6 Zfr Zmynd11

Down-regulated or lower (195):
Aacs, Acly, Acss2, Acta1, Actb, Actn3, Agt, Aldoa, Aldoc, Anxa2, Hap1, App, Arhgef4, Atp1a2, Atp1b1, Atp1b2, Atp2a1, Atp5f1a, Atp5f1b, Atp5f1d, Atp5mk, Atp5pd, Bcap31, Bcat1, Bsg,
Calm2, Camk2g, Cct4, Cd81, Cend1, Cfl1, Chpf, Ckb, Ckm, Copz1, Cox5a, Cox5b, Cox6a1, Cox7a2, Cox8a, Coxfa4, Cs, Cyp51, Dbndd2, Dennd5a, Dhcr24, Dnpep, Dpysl2, Dynll1, Dynlrb1,
Eif4h, Elovl1, Eno1, Fdps, Fth1, Fxr2, G6pc3, Gabarapl1, Gapdh, Gde1, Gfap, Gjc2, Glg1, Glul, Gnas, Got1, Gpr37l1, Grcc10, Grina, Gstm5, Hba-a1, Hmgcs1, Hsp90ab1, Hspa8, Idi1,
Igfbp7, Insig1, Iscu, Klk6, LOC100912446, LOC678880, Lrp12, Lss, Mapk3, Mapt, Mgp, Mobp, Mog, Mpnd, Mpz, Mrps7, Msmo1, mt-Co1, mt-Co2, mt-Cytb, mt-Nd1, mt-Nd2, Mt3, Mvb12b, Myh2,
Myl1, Myl6, Mylpf, Myoz1, Ncor2, Ndrg1, Ndrg2, Ndrg4, Ndufa1, Ndufa12, Ndufb1, Ndufb9, Ndufv1, Nefl, Nisch, Nop10, Cnp, Nrxn3, Ntsr2, Oaz1, Olig1, Padi2, Park7, Pcbp1, Pebp1,
Penk, Pfkm, Pigp, Pigq, Plp1, Ppa1, Ppia, Ppme1, Ppp2r1a, Prdx2, Mbp, Prnp, Psmc4, Ptgds, Pmp22, Pygb, Pygm, Rac1, Rfk, Rnd2, Rnf13, Rpl18a, Rpl41, Rtn1, Rtn3,
S100a16, S100b, Samm50, Sbds, Sc5d, Scd1, Sdhb, Sema4d, Serpine2, Sgk1, Sh3glb2, Sirt2, Slc25a1, Slc25a3, Slc25a4, Slc25a5, Slc27a4, Slc6a9, Smim12, Snap25, Sparcl1, Sqle, Stmn2, Stmn4, Tcap,
Tcf25, Tecr, Tmbim6, Tmem59, Tmsb4x, Tnnc2, Tnni2, Tnnt3, Tom1l2, Tsc22d1, Tsc22d3, Tsnax, Tspan7, Tst, Tuba1c, Tubb4b, Txn1, Ubb, Uqcrq, Vamp3
